Organism: Homo sapiens
Source: Enrichr library LINCS L1000 Chem Pert Consensus Sigs
Set type: genes differentially expressed after treatment with a drug or compound
Resource: https://maayanlab.cloud/sigcom-lincs/#/Download

Up-regulated or higher (247):
ADAM9, ADAMDEC1, ADI1, AHR, ALG5, ANKRD46, ANPEP, ARL5A, ARPP19, ASF1A, ASGR2, ASPN, ATF1, ATP5F1C, ATP6V1F, AZGP1, BAD, BET1, CALD1, CALR, CAPZA2, CCL19, CCNA2, CCNC, CCR2,
CD52, CD74, CD84, CDK1, CDKN3, CENPU, CGRRF1, CILP, CITED2, CKS2, CLEC10A, CLEC4A, CLEC7A, CMC2, CNIH1, COL10A1, COL11A1, COMMD3, COMMD8, COMP, COPS4, COX7A2, CRYZ, CST6, CSTA,
CTSH, CXCL10, CXCL11, CXCL9, CYB5A, CYB5R4, DCK, DCTPP1, DEF8, DEPP1, DNAJA3, DOCK4, EAPP, EEF1E1, EFEMP1, EIF1AY, ENC1, EPHA4, EREG, EVI2A, FAM216A, FAP, FGL2, FKBP14, FST,
FZD7, GEMIN6, GINS1, GINS2, GLIPR1, GOLT1B, GPX1, GSTO1, GTF2A2, GUCY1A1, GUCY1B1, GUK1, HMGB2, HNMT, HOPX, HOXA5, HOXB2, HPGDS, HSPA14, HTRA1, IFIT1, IFNGR1, IGFBP5, IPO13, ITGAE,
ITGAV, KCTD12, KLHDC3, KYNU, LAMTOR3, LGALS2, LPAR1, LPAR6, LRRC17, LSM1, LSM6, LTF, LY96, LYPLA1, LYZ, MAD2L1, MANSC1, MB, MCUB, MDFIC, MGP, MMP9, MPC2, MPHOSPH6, MRPL12,
MRPL13, MS4A6A, MSMO1, MT3, NDP, NDUFB5, NEK2, NNMT, NPR3, NQO1, NRGN, NSL1, NUP54, NUSAP1, NXT1, PAK1IP1, PAM16, PCK1, PCLAF, PCNA, PDCD10, PFN2, PGAM1, PHTF2, PKM,
PLEKHF2, PLK1, PLN, PLOD2, PLS3, PMM2, POLB, POLE2, POLE3, POP4, POSTN, PPP1R3C, PRDX3, PRDX4, PRKACB, PRKAR2B, PROM1, PSMA6, PSRC1, PTK2B, PTS, RAB32, RACGAP1, RAMP1, RBM3,
RBX1, RECQL, RGCC, RNASE1, RNASE6, RNF139, RPA3, RPS4Y1, RPS5, RRM2, RSL24D1, S100A2, S100A8, S100A9, SAMSN1, SAR1B, SCRG1, SDHAF3, SDHC, SEC23A, SELENOF, SELENOT, SELENOW, SETMAR, SGK1,
SIVA1, SKAP2, SLC25A46, SLN, SNAI2, SNRNP25, SNRPB, SNRPG, SPART, SPINK2, SPTSSA, STEAP1, SULF1, TCEAL9, TEFM, TFEC, TFPI, TFRC, TGFB1, THBS1, THBS2, THY1, TIMM17A, TIMM22, TIMM8B,
TIMP3, TMED7, TMEM123, TMEM126B, TMEM14A, TMEM14B, TMEM165, TMEM70, TOX3, TPM4, TRAPPC6A, TSPAN6, TXNDC9, TYROBP, UBA2, UBE2W, UCHL3, VAMP8, VCAM1, VCAN, WASL, WTAP

Down-regulated or lower (241):
NR4A2, CXCL12, SON, SPRY2, DEFB4A, FUS, OLFM1, PHIP, TLK2, ARL4A, ALCAM, AGTR1, SPG11, ERBB2, SPTBN1, JARID2, G0S2, MLEC, CPS1, AP2A2, TPP1, DNMBP, ACTB, ENO2, RREB1,
CES1, DDB2, TIMELESS, SLC1A5, CDC16, AKAP8L, RELB, TARBP1, SRSF4, CHST11, NEFH, IRF7, DYNC1H1, VEGFA, CD79A, RRBP1, MT1X, IGFBP2, NPDC1, AGR2, OXTR, CHAC1, OGA, KLC1, USP12,
EIF2S3, RNF167, MAGED2, COL9A3, WDR6, LRP4, ASS1, ACKR1, GSTP1, RCAN1, RASIP1, OGT, KLK11, CXCL2, GRIA2, ALDH5A1, LGR5, MKNK2, SYT1, PRKCA, SLTM, CDV3, SMC1A, PNISR, ZC3H11A,
KMT2A, PDZD8, RALBP1, SLC43A3, STC1, HERC2, GAB2, DNAJB6, SCRIB, TRAF5, WIPF2, SIDT2, IFI27, WNK1, WWC3, LPCAT1, CHGB, SELENBP1, TSPAN8, BCL3, NELL2, PIM1, MATN2, GOLGA8H, BASP1,
NEK9, COL18A1, BST2, PCK2, IGF2BP2, SIK1, ZC3HAV1, CD55, UPF3B, CARMIL1, CXCL3, PTCH1, SLC75A1, IMPDH2, AKAP8, CD81, MT1G, MSX1, ZNF423, MT1HL1, SORD, RET, IKZF1, GALC, LGALS3BP,
ITPR3, SLC7A5, MT2A, NMT1, NAV2, INSR, AQP3, SLC2A1, SYNE2, IMMT, CEMIP2, AIM2, JADE2, STC2, TRAF3, IQGAP1, KIF5C, SNAP25, KANK2, IRS2, LEF1, HNRNPA1, CASKIN2, SCG5, SPRR2B,
KDM3A, SLC25A37, IFITM1, ASNS, EHD3, TAC1, OLFML2A, HDAC6, CDK5RAP3, UPF3A, USP47, ATF4, RAB21, ARAP2, ITGA3, HNRNPH3, SERPINB9, PARP6, WEE1, SLC7A1, HTATIP2, GPM6B, PCM1, RALGDS, LAMP1,
XK, ZFC3H1, CCL4, ZMYND8, CHD7, CTSL, UBR4, LSM5, CFD, EPHB2, ADA2, GOLGA8A, FABP5, PLIN2, ADAM10, MMP3, HNRNPM, ARIH1, TXNIP, BEX1, RRAS2, CYP4B1, SNX1, PILRB, BAMBI,
CXCL1, FOSB, PSAT1, PER3, RMND5A, OSBPL10, PPFIA1, IGFBP4, POU2AF1, TNS1, RCN1, SCUBE2, PRF1, WIF1, PIM2, TFF1, RHOF, GREB1, VAT1, CHRDL1, SLC22A5, ACSL5, BSDC1, SERPINB4, WASF2,
MLPH, DST, CH25H, ESYT1, USP9X, MT1H, FNBP4, SIRT3, NMNAT2, PAN2, RASA4, XPO7, RBM26, TTC39A, ERAP2, CSRP2

Gene list: Iproniazid
